Silenced gene: UBE2D3
Species: Homo sapiens
Database: CM4AI KOLF21J CRISPRi Gene Perturbation Atlas, Harmonizome

Up-regulated genes (225):
ACCSL, ADAM20, AK1, AKAP7, ANXA2R, APOC2, APOD, APOLD1, AQP1, ARIH2, ARSH, ARX, ASCL1, ATRAID, BAIAP3, BCL2L15, BMP5, C11orf87, C11orf97, C18orf63, C1GALT1C1L, C1orf146, C1orf162, C1QTNF1, C1QTNF12,
C22orf31, C9orf78, CAAP1, CASP4, CD274, CD300LF, CD58, CDSN, CELSR3, CGB7, CHRND, CIMAP1B, CIMIP7, CLEC5A, COL4A4, CPB1, CPNE7, CSPP1, CT55, CYP20A1, CYTH4, DAPK2, DDIT4, DDN, DENND4B,
DEPDC4, DIPK1C, DMP1, DMRTC1, DMTN, DNAAF6, DNAH7, E2F2, EEF1AKMT4, ELAVL4, EMCN, ESCO1, FAM24A, FAM25G, FAM3D, FAM81B, FBXO43, FGD2, FGF7, FKBP1B, FKBP1C, FRG2C, GAD2, GALP, GDAP1,
GGN, GH2, GNAI2, GOLGA8N, GPR132, GPR37L1, GPX5, GRAP2, GRXCR2, GSC2, GYS2, H1-6, HAL, HLA-DQA1, HRH4, HSD11B1L, HSPA12A, HTATSF1, HTRA4, HVCN1, IL12A, IL1R2, IL2RA, IL36G, IMPG2,
IPCEF1, IRX5, IRX6, ITGA2B, KLK3, KLRF1, KRABD1, KRT15, LINC02798, LINGO1, LOC114841035, LRRTM4, LY6G5B, LYPD5, MAB21L3, MAGED4B, MAGEH1, MAPKBP1, MCM4, MEP1A, METRN, MRPS2, MS4A12, MS4A4A, MS4A4E,
MSH4, MYOM2, MYOZ2, NANOS2, NECTIN4, NETO1, NFE2L2, NPPC, NPRL2, NTN5, NYAP2, OBI1, OR10A4, OR13H1, OR1R1, OR2T8, OR56B1, OVOL3, PACSIN2, PAX9, PEAR1, PENK, PGLS, PHIP, PNMA8A,
PRB1, PRG3, PRG4, PRSS55, PTH1R, PWWP2A, RGS13, RGS9BP, RNF24, RPEL1, RUVBL2, RXFP2, RXYLT1, SAV1, SCGB1A1, SCNN1D, SFN, SH2D1B, SHE, SIX1, SLC25A41, SLC35B1, SLC35C1, SLC8A1, SLFN12L,
SLFN14, SLITRK6, SMCO1, SMG7, SMIM43, SMIM45, SPACA6, SPATA31H1, SPEM1, SPTLC3, SRSF2, STAP1, STK40, SYNE3, SYT15, SYVN1, TAS2R41, TBC1D7-LOC100130357, THAP7, TMEM145, TMEM213, TMEM50A, TMEM68, TMEM87A, TMPRSS15,
TNFSF8, TNIP2, TNIP3, TNMD, TRPC5OS, TRPC7, TTC22, TTR, UBE2D4, UNG, VCX, VSIR, VSX1, WDR31, WDR64, WFDC11, WFDC8, WSB2, XNDC1N, ZNF16, ZNF311, ZNF467, ZNF503, ZNF66, ZNF76
